Organism: Homo sapiens
Source: Enrichr library LINCS L1000 Chem Pert
Set type: genes differentially expressed after treatment with a drug or compound
Resource: https://clue.io/

Up-regulated or higher (45):
ACOT9, ACP6, AEBP1, ANXA4, APOBEC3B, ATP6AP2, BCAS3, COL5A1, CP, CPT1A, CYFIP2, DNTT, EGLN3, EVL, FLT1, HACD1, HSD17B10, IDH2, IFI6, KDELR3, LDOC1, LEF1, LIMA1, MACROH2A1, MAGEA3,
MAGEA6, MMP12, MPPED2, P4HA1, PEX11A, PIR, PLVAP, RPS4Y1, SDC2, SLC1A1, SMC1A, SPP1, TBX2, THAP11, THY1, TPD52L1, TRAC, TSPAN13, TSPAN7, ZNF423

Down-regulated or lower (143):
ADM, ADRB2, AREG, ARID4B, BAZ1A, BCL10, BHLHE40, BTG1, BTG2, CCL5, CCN2, CCNJ, CD24, CDC25A, CDC42EP4, CDCA4, CDK5R1, CDKN1B, CDKN2AIP, CEBPB, CHERP, CITED2, CLP1, CRISP3, CXCL1,
CYP1B1, DDIT4, DKK1, DNAJB1, DUSP1, DUSP4, DUSP5, DUSP6, DYRK2, EGR2, EIF5, EREG, F3, FBXL12, FOSL1, FOXO3, FRZB, FZD7, GABRP, GADD45A, GADD45B, GDF15, GEM, GRB7, HBEGF,
HES1, HOXA1, HOXA10, HOXA5, ID1, IER2, IER3, IER5, IFRD1, JADE2, JUNB, KAT6A, KIN, KLF10, KLF6, KRT14, KRT23, KRT6B, KRT7, LDLR, MAD2L1BP, MAFF, MAT2A, MCL1, MED17,
MGP, MIR22HG, MT1H, MT1X, MT2A, MYC, NET1, NFIL3, NFKBIA, NR4A2, NRIP1, NUP153, PDE4B, PDGFA, PEG10, PER2, PHLDA1, PLEKHF2, PLK2, POLR1C, PTGER4, RBM15, RBM39, RBM7, RGS2,
RND3, RNF139, RPL10, RPP38, RRS1, SATB2, SCGB1D2, SCGB2A1, SCGB2A2, SERPINE1, SERTAD2, SESN1, SIK1, SLC30A1, SLC38A1, SMAD7, SOCS1, SOX9, SPRY2, SUV39H1, TACSTD2, TBCC, TCF7L2, TFAP2A, TGIF1,
THAP12, TIPARP, TNFAIP3, TOB1, TOB2, TRIB3, TRPS1, TSC22D1, TSC22D2, TUBA4A, USP1, USP6NL, VEGFA, WEE1, ZFP36, ZFP36L1, ZFP36L2, ZNF217

Set: LJP006 MCF10A 3H-alvocidib-0.37
